Gene list: Mutational Consequences 33 Types GSE100530 1
Species: Homo sapiens
Database: Enrichr library RNAseq Automatic GEO Signatures Human
Study: GSE100530
Set type: genes differentially expressed between conditions of a GEO RNA-seq study

Up-regulated or higher (250):
ABCA3, ABCC2, ABHD14B, ACTMAP, ACY1, ADGRG1, ADM5, ADORA1, AGBL5, AGPAT1, AHCY, AJUBA, AL022397.1, ALCAM, ALDH4A1, ALPL, AP1G2, APOL1, APRT, ARL2, ARTN, ATOH8, ATP1A2, ATP6V0E2, AXL,
BAZ2A, BCHE, BMPER, BRME1, BST2, C21orf58, CAV1, CBX6, CCDC9B, CCL2, CCN1, CCN4, CCN5, CD33, CD40, CDK18, CELSR2, CFAP410, CFB, CFH, CFI, CHI3L1, CHI3L2, CHRDL1, CHRNA7,
CLEC3B, CLU, CMTM7, CNPY3, COL11A1, COL17A1, COL1A2, COPS7A, CPA4, CREB3L1, CSF1, CTDSP2, CXCL12, CYB561, CYB5D2, CYP26B1, DAG1, DDAH1, DDIT4L, DDO, DDT, DERL3, DHCR24, DHCR7, DKK1,
DLX6, DMBT1, DPP4, EI24, ENO3, ENTREP3, EPDR1, ERP29, FADS2, FAM157A, FAM167B, FAM86B1, FAM86DP, FBLN2, FGFBP3, FKBP9P1, FOSL2, FZD8, GAGE2A, GALNT16, GALNT2, GDF5, GPNMB, GSTZ1, GUSBP1,
HINT2, HSD3B7, HSPB6, IFITM10, IFITM2, IFITM3, IL21R, INKA2, IPO13, KAT2A, KAZALD1, KCNE4, KCNK15, KCP, KRT80, L1CAM, LGALS3BP, LINC02881, LOX, LOXL4, LPCAT3, LRRC75A, LVRN, LY6K, LYPD1,
MAGEC1, MANSC1, MELTF, MEST, MFAP4, MGAT5B, MMP24OS, MOK, MPP4, MTMR14, MTSS2, MYBPH, MYEF2, MYL9, MYO5B, NAGLU, NCEH1, NCKAP1L, NFIL3, NNMT, OLFML2A, OR10Y1P, ORAI3, P2RX6, P3H2,
PABPC4, PARP6, PCCB, PDE1C, PDLIM1, PERP, PKIB, PKP3, PLAGL1, PLEKHG4, POLG, POLR2J4, POMT2, PPCDC, PPIF, PPL, PPP1R3G, PPP2R2B, PROCR, PSKH1, PTGFR, PTPRF, QPRT, RAP1GAP2, RCC1,
REEP6, RGS4, RNF44, RNPC3, RP11-206L10.2, RP11-507K12.1, RP4-669L17.8, RP5-1052I5.2, S100A3, SAMD10, SBSN, SCAP, SCARB1, SCD, SDSL, SEC11C, SEMA3B, SEMA5B, SERINC2, SERPINA1, SGSH, SHC1, SIDT2, SIGLEC15, SLAMF7,
SLC12A8, SLC20A2, SLC25A23, SLC25A39, SLC25A4, SLC35A4, SLITRK6, SMARCD1, SPAG4, SSX1, ST6GALNAC5, STAG3, STAT5A, STC2, STK40, STOM, SVEP1, TAGLN, TBC1D13, TCAP, TCN2, TCTA, TFCP2L1, TGFBI, TMEM8B,
TNFAIP2, TNFRSF8, TP53INP2, TRAF1, TRAP1, TRPV2, TXNL4A, UGCG, VAMP2, VAMP5, VCX3B, VWA5A, WEE1, WWC1, XCR1, YDJC, ZBTB47, ZC3H7B, ZDHHC9, ZFP36L1, ZFP41, ZNF48, ZNG1E, ZP3, ZSWIM4

Down-regulated or lower (250):
ABI2 AC097374.2 ACSL3 ADAM23 ADAMTS12 ADAMTS18 ADAMTS6 AHI1 AK4 AK5 AKAP12 AKIRIN1 AKR1C1 AKT3 ALDH1A3 ALG10B ALK ANGPT1 ANKH ANP32E ANTXR2 AP000275.65 ARHGAP31 ARL4C ARL5A
ARSB ATF6 ATG7 ATL3 ATP13A3 ATP1A1 ATP2C1 B4GALT6 BAALC BCAT1 BCL2A1 BDKRB2 BMPR2 C12orf76 C2CD2 C5 CADPS CAMK1D CAMK2N1 CCP110 CDC50A CDH13 CHM CNIH3 COL22A1
COL8A1 CSF3 CSTB CTSS CXCL8 DENND6A DNAJB6 DNER DUSP6 DYNC2LI1 EIF4E2 ELK3 EMP1 EPHA7 EREG ERGIC2 ERO1B ESM1 ETV1 FAM217B FBXO4 FCHO2 FEZ2 FUBP1 FZD6
GABRQ GALNT12 GALNT9 GFPT2 GNG11 GPAT3 GPR161 GRB14 GREM2 GSR HACE1 HBEGF HECW1 HGF HOMER2 HTRA1 IFT80 IGF2BP3 IL1B IL1RAP IL1RN IL6 INSYN2A ITGA1 ITGA2
ITGB1 IVNS1ABP JAK1 KATNAL1 KCTD3 KCTD4 KIF5C KIRREL1 KLHL5 KNTC1 KRCC1 KRTAP1-5 LCLAT1 LCP1 LDLRAP1 LHX6 LIMS1 LIN7A LMO2 LRFN5 LRRCC1 MAPK8 MBTPS2 MCL1 MCM6
MDGA1 METTL9 MINDY3 MMP1 MMP14 MON2 MOSMO MPC2 MTMR9 MTSS1 N4BP2 NALF1 NAMPT NAMPTP1 NCBP1 NGLY1 NHLRC3 NID1 NIPSNAP3A NMNAT2 NPHP3 NT5E NUF2 OLFML2B OTUD4
PAPPA PAPPA2 PARP1 PCSK1 PDE5A PHLDA1 PHTF2 PIK3C3 PITPNC1 PKD2 PLS3 PMP22 POGLUT2 POGLUT3 POT1 POU2F2 PPFIBP1 PPIG PREX1 PRKAA1 PRKD3 PTGES PTPRJ PYGB PYROXD1
RAB28 RAB31 RAI14 RASA1 RASSF8 RIPOR3 RPSAP52 SCUBE3 SEC23B SEL1L3 SEMA6D SERPINB2 SGCB SH2B3 SLC16A6 SLC16A7 SLC1A3 SLC20A1 SLC25A32 SLC30A9 SLC31A2 SLC35A3 SLC4A7 SLC9D1 SMARCAD1
SNAI2 SNX4 SNX9 SORBS2 SPA17 SPOPL SPRY4 STC1 STEAP2 STK17A STMP1 STRN SYNC TAGLN3 TAPT1 TBC1D19 TCEA1 TCEAL7 TCF7 TENT2 TFPI2 TIA1 TIMP2 TMEM132B TMEM156
TMEM168 TMEM65 TMOD2 TMX3 TNFRSF19 TNFSF13B TNPO1 TRAK2 TRNAU1AP TRPC1 TTC39B UBLCP1 UEVLD UGGT2 UMAD1 USP15 VAT1L VLDLR VPS50 VRK1 WNT5A YTHDC2 ZMAT3 ZMYM2 ZNF175
